# MET_knockout_248_GDS3148

Organism: Homo sapiens
Source: Enrichr library Kinase Perturbations from GEO
Set type: genes differentially expressed after knockdown, knockout, mutation or overexpression of the named gene
Resource: http://www.ncbi.nlm.nih.gov/geo/

Up-regulated or higher (300):
IL5RA, NXPH2, UBN2, NAV2, BRCA2, TNRC6A, AGL, C12orf43, LYPLA2, SLIRP, GSX2, RPA1, CSF1, TXNL4A, PARP6, TM9SF4, NLN, LECT2, MGAT2, FERRY3, F13B, LURAP1, ALDH16A1, SLC22A1, TCAF2,
EIF2AK2, ALDH1A1, PCSK6, IST1, SLC9A9, SLC38A3, FASTK, PGPEP1, SLC22A2, SLC12A3, FABP2, TEFM, PDF, XPO1, ABHD14B, FBLN1, SMIM12, ELOVL5, CROT, DIDO1, STK17B, STEAP3, SDHAF1, WDR70, PSMG1,
DDIT4L, PAFAH1B3, CA3, SLC52A2, SMPDL3B, ETFRF1, FAM234B, DHRS13, SMYD5, SLC25A19, ACOX2, EARS2, ASPA, HDHD3, GNA12, CYP4A11, ATAD1, IMPDH1, CPS1, VMA22, SPTSSA, TYSND1, TMEM150A, MRNIP, ACOT9,
ADPRS, DAO, BCL7C, THAP7, THRB, MAD2L2, ALDH1L1, LTO1, SNX7, UNC5B, CUEDC2, SRRD, CTSB, UCP1, PPM1A, GPX5, CNN2, TMX2, NCBP2, FAM181B, TPCN1, DDX20, ALDH7A1, DCTN5, CTSH,
MMD, TCEANC2, CYB5R5, PRKACA, XPC, DMAC1, MAG, ALDH6A1, RILPL2, AZIN1, VTI1A, GPR45, SHMT1, HAL, KRT23, ST3GAL3, OR10A5, PTDSS1, LYRM9, MRI1, PAOX, PRRG2, PRELID2, GGT6, IFT140,
CLCC1, TCF12, YARS1, TM7SF2, INTS11, SORCS2, FPGS, KANSL1L, SH3BP5L, SLC7A3, ABCA3, BOC, TRIM59, ENDOD1, BRME1, C9orf85, PAK3, C1orf105, DAG1, GPC4, SNRK, REXO1, CA5A, PLPBP, PRKX,
GALK2, ECHDC3, ID1, ATPAF2, PAIP1, LY6D, MMUT, PWP1, RBP2, ASCC1, HEBP1, GPAM, PPHLN1, AACS, ZMIZ2, STK11, DUSP12, NOS2, MFSD11, UBR5, MRPS18A, DDIT4, SESN3, LAMTOR2, CCT8,
TINAGL1, GPBP1L1, EIF2B2, DRAXIN, CTC1, SENP5, WDSUB1, LOXL2, ECE2, AMOT, TOX, PPAN, MTHFS, MTARC1, NUP50, TSR3, OCEL1, SLC6A14, GNMT, RMDN3, ELAC2, FAABTP, ARSK, NCOA1, GOT1,
FARSB, ANGPTL3, RMDN2, TRIP12, COTL1, TMEM9B, TWIST1, SQOR, NAA40, AREL1, ERCC8, GLYR1, HAUS8, PTPN6, LOC728392, DPP4, HGD, BAP1, CDK5RAP1, VPREB3, TREH, ARL10, TMEM160, GLO1, CHST6,
AGO2, PDLIM5, AFM, ACSM1, RIT1, SCEL, BKGD, DNAJC9, PLCB3, DCPS, GCC2, DIAPH3, FASN, HEG1, DUOXA2, STK38L, DUT, CYP4A22, EGLN3, PUS7, NR2F2, RMDN1, UTRN, MINDY3, ZNF524,
TIPRL, DBNL, EGLN1, NT5DC2, AGXT, PANK4, PRXL2B, HMX3, TBX18, CYP11B1, CBR4, GCDH, POLR3K, CCDC93, ISY1-RAB43, DCBLD2, GAMT, ABCG2, GAS2, AHNAK, EPS8L2, PEX3, TMEM33, MAPK9, MPND,
OMG, RNF186, PLXDC2, CMBL, DOCK6, STEAP1, MEF2D, BCS1L, EIF4E3, BRAF, NOA1, BLTP3A, GRIA1, ACY3, TPH1, STUB1, ADAT3, HPGD, SHROOM1, PHKA1, C19orf47, CZIB, CELA1, DTD2, PECR

Down-regulated or lower (300):
CP, TGIF1, CTH, ERC1, KIF3B, IGHMBP2, COPG1, LONP1, C1GALT1C1, CITED1, MTMR14, USHBP1, EEA1, GMPR2, RNF41, ARSG, MYPOP, TAS2R4, CWC27, MAP2, RASSF1, GRIK2, TSC22D1, PRRC1, LIN7C,
NMT1, SLC9A8, KCNJ15, ENO2, SRSF1, DENND6B, CPLX1, OGA, LRP10, BMPR2, AIF1, LIN7B, ZBTB7A, GUCA2B, SYT3, NENF, NPC1, CXCL6, CDK20, PDZRN3, LIME1, MAP4, TARDBP, MAP3K8, TNNI1,
CFLAR, NIFK, TFF2, GALNT16, BCL10, GPAA1, PYM1, PDIA6, BMAL1, LY75, EIF3C, TBC1D30, STPG3, TNKS2, TAX1BP1, TBPL1, HDAC1, TPD52, MCM6, RC3H2, KDM5C, SH3BP2, NECAB3, TGM1, UNKL,
CHD8, CLVS1, POPDC1, HEMGN, CD19, UBE2QL1, LRRFIP1, PIERCE1, KLK8, ERN1, RPS6KA4, AP3M1, NOC2L, MAMSTR, APP, TBC1D5, WWOX, CDS1, DNAJB9, C9orf72, RMI1, CHRNA2, RNF26, SMIM24, CD8B,
ITCH, ERCC4, SCARA5, ZNF428, MLLT3, COL6A2, HIVEP1, C1QC, PLA2G12A, GABRA3, FGD1, FAM3B, CTSS, SLC10A7, SERTAD2, CLDN11, DGAT1, WDR48, ARID4B, RNF2, SLC35F5, KLHL27, PTGFRN, CAMK2N2, MAFF,
EAF1, GNAL, VAPA, VPS4B, ACTL7B, DBNDD1, SPAG1, CSNK2A2, MAGEE2, TMEM68, NOP16, SGMS2, WSB1, OTUD7B, HDDC3, RP9, CEBPD, CSNK1G3, TPP2, APCS, MYEF2, SNX21, POLR2C, TTC5, RNASEH1,
HIC2, LMAN1, LMBRD1, KATNA1, SSR3, IL10RB, MFN1, KCTD10, DELE1, NOPCHAP1, B3GNT2, CLK4, FOXD3, CLDN6, ARL4D, MKLN1, TM9SF1, DDX3Y, LATS2, PSMF1, ASCL1, CCDC90B, ACSL5, SEMA7A, SLC30A7,
UTP20, CHD1, PDE3B, STAC, ADRB2, KDR, SKA1, MAD1L1, CRIPTO, FGL2, NID1, ATF3, TSSK2, GCSH, HYOU1, SLC17A5, DENR, GYG1, CHGB, MS4A1, CFP, JUNB, SRRT, QTRT1, AGTPBP1,
USP16, CAMSAP2, ACSBG1, HAUS6, TTLL10, MEX3A, VAMP4, ABTB1, OSMR, DIABLO, MEA1, STK25, SLC50A1, ADRA2B, MSLN, IFT172, CCNK, PTPN14, TCF23, ERGIC2, PRDX5, ORMDL3, EMG1, MGAT5, CHD3,
SNCB, FABP5, CH25H, NF1, ITPR1, MAGEB16, PTF1A, CR2, FKBP10, ZMYM6, RAB3B, GLRX, TEN1, KLHDC2, HMG20A, NDEL1, PLIN2, PHKG2, RTKN, BUB3, ASB12, EMCN, FLT1, SERPINA12, ITIH2,
SIN3A, ATP6V1H, BAIAP2L1, SDAD1, ASB15, CTDP1, DPF3, TRRAP, TSPYL2, DPH3, PGC, VCAM1, RABIF, SOAT2, CD8A, ZXDC, MAFK, CXADR, C5orf22, OR13J1, PHF23, RETREG3, MAPT, MCFD2, TBCB,
FLT3, ING1, PMFBP1, PDIA4, SNX20, FOLR1, TPRA1, RTN4R, DHX36, UBR4, CLCN3, RABGEF1, COPRS, PI4K2B, TTC23, WNT8A, VASN, SMS, CLK3, PRSS3, ACBD3, CACNB4, RILPL1, PGM2, EMC3

Study: GDS3148
